Gene list: MGS1228 Murine age9to12wk heart oral dose fatty acid trilinolenin v control GSE30495
Species: Mus musculus
Database: Enrichr library SysMyo Muscle Gene Sets
Study: GSE30495
Set type: genes differentially expressed in disease samples or models against controls
Resource: http://sys-myo.rhcloud.com/

Down-regulated or lower (122):
Eea1, Klhdc8a, Mtss1, Tbl1x, Cilp, Nrp2, Popdc2, Synpo2l, Phldb2, Grip2, Mtx2, Irx3, Alas1, Podxl, Cish, Fbn1, Pxylp1, Sco1, Scin, Dsc2, Cmc1, Slc7a1, Akr1c14, Prkar1a, Azin1,
Pacsin2, Vegfa, Plxdc1, Ccdc136, Sacm1l, Gja1, Styxl2, Qrsl1, Pxdn, Hacd1, Tnfaip2, Akt1, Afap1l1, Myocd, Dipk2a, 2300009A05Rik, Mgat5, Gm16793, Akap1, Hsd17b1, Hnrnpk, Nlk, Hmgcs1, Atf3, Sh3kbp1,
Rtn4rl1, Slc31a1, Nrp1, Gbe1, Prune2, Slc6a8, Shroom4, Nkx3-2, Mcl1, Magi3, Lmod3, Hspb8, Slc16a1, Fblim1, Slc35a4, Lpgat1, Ets1, A930018P22Rik, Tm4sf1, Ppp1r3c, Cyfip2, Qki, Septin4, Rrn3, Cd200,
Ip6k3, Gpr146, AI464131, Col4a2, Gm11451, Tuba4a, Usp38, Hk1, Perm1, Dstn, Hnrnpa0, Marcks, Lmo2, Tob1, Phlda1, Klhl30, Actr3, Rasgrp3, Srrm4, Wdr1, Kifc3, Tomm70a, Ripor2, LHFP, Lig4,
Cyrib, Tmem204, Tnfrsf12a, Bhlhe40, Pptc7, Lrrc3b, Strn3, Atp1a1, Sacs, Gtpbp10, Nppb, Memo1, D830026I12Rik, Dchs1, Apln, Itga6, Nabp1, Rap2c, Stk40, Fgf16, Tnfaip8, Arhgap18
